CPC006 THP1 6H-mk-0591-80.0
Homo sapiens, Enrichr library LINCS L1000 Chem Pert

Set type: genes differentially expressed after treatment with a drug or compound
Resource: https://clue.io/

Up-regulated or higher (166):
CDC14B, ERLIN1, PTMA, IPPK, MLEC, CACNG5, CAPRIN1, HNF4A, CCL5, ATP6V0E1, ALDH7A1, PTPN21, TAPBPL, KANSL2, CAP2, ADCY2, WFDC8, C2CD5, DAPK1, NPRL2, BCAT2, EXOSC4, COPZ2, KLHL22, HUNK,
HLA-DRA, FAM153A, ATP1B1, TMEM230, IL17RC, KCNK5, ATXN2L, MT1G, TADA3, B4GALNT1, PGAM1, FBXO9, JMJD7, H2BC8, HDC, CBLL1, EHMT1, FAM149B1, ITGB3, HADHA, APOOL, BCKDK, HK1, PLA2G2E, PRKX,
OAT, CMAS, TM9SF1, NPRL3, MARS1, MAP2K2, INPP5B, ATP2B3, DNAH9, CDH3, CD3E, ZWINT, TXNRD1, EPOR, PHKA1, ALG8, CALHM2, CPD, CEP76, ITGA7, FSD1, ENPP1, ARFGAP1, COPS7B, KAZALD1,
CHAC1, NUDT7, CREB1, TANK, MPZL1, ADH5, EI24, ZBTB24, KERA, DECR2, CCND2, SLC27A3, KLHL27, APOF, GYS1, CAPN10, BAX, ITGA4, SIGLEC8, REX1BD, PTK2B, SLC25A13, KIAA0753, MTMR7, ITPK1,
NOX1, INSL6, SPICE1, FKBP1A, CD28, KAT8, KDM4A, AVIL, TRIM13, FZR1, CASP1, MEAK7, ALMS1, ITM2B, APMAP, BAP1, GRID2, PSORS1C2, PLCE1, RBM12B, DICER1, CDHR1, TBC1D1, CCNI, BTF3P11,
INVS, CDK13, HUS1, BCL10, CCL25, KDM5B, KDM4B, ASRGL1, NTRK2, PPFIBP2, PPP2R5D, COL4A3, TLE4, ERG, DNMT1, XPNPEP2, PPM1H, CSF3R, RNF34, IL6ST, ACOX1, MEIS3P1, NCR3, NBR1, ZNF451,
ITGA8, COPS8, ATP13A1, ACTG1, FBXL12, CD33, NRXN2, LSM14A, KDM4C, GRM5, ELP3, IGF1R, CYP2E1, PAX4, ABR, TDRD3

Down-regulated or lower (75):
KALRN CHMP6 CDK6 ARL6IP4 EPB41L2 EED GABPB1 IGFBP3 OPLAH GALR3 AHCYL2 KLHL21 DUSP7 DPP6 DYNLL1 HSD17B12 SESN1 RPL39L HBS1L EYA2 RXYLT1 CNOT4 BCLAF1 ARL1 ITGA2B
ANO10 CD40 TNIP1 LYN ZNF451 ATRN ADSS2 GUCY1A2 ATF7IP API5 H2AC6 H2AC4 GNAS CRISP3 BHMT2 CYLD PTK2 DDOST CD6 HLA-B AADAC CAPNS1 CYP2A7 CLDN11 HPRT1
CAPRIN1 CHAT CD8A ABCF3 ATP6V1D ABCF1 ACSBG1 CASP3 FH GPATCH8 ACBD3 ATXN7L1 PTPRK COBLL1 TSR3 FLJ11292 AGGF1 ATRX TGM1 GPX7 ETV6 COX15 CHST3 SCAND1 FKBP8
